# Topiramate

Organism: Homo sapiens
Source: Harmonizome dataset DeepCoverMOA Drug Mechanisms of Action
Set type: drug perturbation
Association: gene-small molecule associations by differential expression of gene following small molecule perturbation
Measurement: protein expression by mass spectrometry

A hexose derivative that is 2,3:4,5-di-O-isopropylidene-beta-D-fructopyranose in which the hydroxy group has been converted to the corresponding sulfamate ester. It blocks voltage-dependent sodium channels and is used as an antiepileptic and for the prevention of migraine. (Chemical Entities of Biological Interest Ontology, CHEBI_63631)

High expression (100):
SBSN, PIP, YAE1, SPPL3, SNX33, ZSCAN29, STK40, BSN, RCAN1, CNTRL, SOX12, PTK6, INO80D, CLCN6, HYCC2, ZNF823, FBXW2, FMNL3, MIMS2, ZXDB, TRIM68, ZNF749, RCBTB1, STYX, SMTN,
APBB1, RELCH, UNC5B, SGCE, FBXL15, TOMM40L, MCFD2, FAM120C, KCTD20, TNNI3K, ENOX2, KLF3, PDIK1L, ADAMTS7, DDN, B3GNT3, TRIM9, BMP8A, ZNF14, ZDHHC23, TNFSF9, MFSD8, BLOC1S2, ACTL8, PHF1,
LYST, ZBTB45, CCDC57, CDC42SE2, RNF13, TMEM177, TIGD5, KCTD18, MKRN4P, CCAR2, RMND5B, ZBTB46, TRIM39, FN1, EHF, GALNT11, ZBTB8A, C6orf132, CMC4, C12orf60, TRDMT1, SVIP, NBEAL1, ABCA13, DCLK2,
OTUB2, ATXN2, RPGR, DCBLD1, GPANK1, KHNYN, IL10RB, TIGD1, DUSP5, GLRX2, TENT5A, SLC29A2, PPP1R26, PLEKHA7, BRMS1L, ERMARD, SLC35B1, JAG2, SLC6A8, LANCL3, ENKD1, PPFIBP1, SPICE1, PDGFRL, MINDY2

Low expression (100):
- POF1B (POF1B actin binding protein)
- GREB1 (growth regulating estrogen receptor binding 1)
- TEN1 (TEN1 subunit of CST complex)
- RHBDF1 (rhomboid 5 homolog 1)
- PAFAH1B2 (platelet activating factor acetylhydrolase 1b catalytic subunit 2)
- DNAJB5 (DnaJ heat shock protein family (Hsp40) member B5)
- TREX1 (three prime repair exonuclease 1)
- ERICH5 (glutamate rich 5)
- UBE2B (ubiquitin conjugating enzyme E2 B)
- CCDC150 (coiled-coil domain containing 150)
- RPLP1 (ribosomal protein lateral stalk subunit P1)
- FAM219B (family with sequence similarity 219 member B)
- WHAMM (WASP homolog associated with actin, golgi membranes and microtubules)
- DOHH (deoxyhypusine hydroxylase)
- CDKN1B (cyclin dependent kinase inhibitor 1B)
- DYRK2 (dual specificity tyrosine phosphorylation regulated kinase 2)
- BCO2 (beta-carotene oxygenase 2)
- MISO1 (mitochondrial inner membrane subdomain organizer 1)
- SZT2 (SZT2 subunit of KICSTOR complex)
- CHMP1B (charged multivesicular body protein 1B)
- CYB5D2 (cytochrome b5 domain containing 2)
- BRF2 (BRF2 general transcription factor IIIB subunit)
- ZNF503 (zinc finger protein 503)
- PPP1R15A (protein phosphatase 1 regulatory subunit 15A)
- ERCC6 (ERCC excision repair 6, chromatin remodeling factor)
- ZBTB4 (zinc finger and BTB domain containing 4)
- NUP62 (nucleoporin 62)
- FAT2 (FAT atypical cadherin 2)
- BLOC1S4 (biogenesis of lysosomal organelles complex 1 subunit 4)
- NENF (neudesin neurotrophic factor)
- MYL6 (myosin light chain 6)
- OSER1 (oxidative stress responsive serine rich 1)
- TRIM29 (tripartite motif containing 29)
- ATP6V0D1 (ATPase H+ transporting V0 subunit d1)
- SLC25A46 (solute carrier family 25 member 46)
- PTPDC1 (protein tyrosine phosphatase domain containing 1)
- FTL (ferritin light chain)
- NDUFAB1 (NADH:ubiquinone oxidoreductase subunit AB1)
- REX1BD (required for excision 1-B domain containing)
- PFDN4 (prefoldin subunit 4)
- DNAAF2 (dynein axonemal assembly factor 2)
- TIMM9 (translocase of inner mitochondrial membrane 9)
- CBY1 (chibby 1, beta catenin antagonist)
- HOXA10 (homeobox A10)
- COPZ1 (coat protein complex I subunit zeta 1)
- F8 (coagulation factor VIII)
- PMF1 (polyamine modulated factor 1)
- SPIDR (scaffold protein involved in DNA repair)
- BORA (BORA aurora kinase A activator)
- CPTP (ceramide-1-phosphate transfer protein)
- BRK1 (BRICK1 subunit of SCAR/WAVE actin nucleating complex)
- ENO1 (enolase 1)
- B2M (beta-2-microglobulin)
- CYBRD1 (cytochrome b reductase 1)
- SPATA2L (spermatogenesis associated 2 like)
- MYRF (myelin regulatory factor)
- ZNF576 (zinc finger protein 576)
- KCNAB2 (potassium voltage-gated channel subfamily A regulatory beta subunit 2)
- LGALS1 (galectin 1)
- S100A14 (S100 calcium binding protein A14)
- EGR1 (early growth response 1)
- ACTMAP (actin maturation protease)
- COQ9 (coenzyme Q9)
- RAB30 (RAB30, member RAS oncogene family)
- DTD2 (D-aminoacyl-tRNA deacylase 2)
- BOLA1 (bolA family member 1)
- CSTF2 (cleavage stimulation factor subunit 2)
- CHRD (chordin)
- MGAT5 (alpha-1,6-mannosylglycoprotein 6-beta-N-acetylglucosaminyltransferase)
- RBMS1 (RNA binding motif single stranded interacting protein 1)
- TRIAP1 (TP53 regulated inhibitor of apoptosis 1)
- ALDH1A1 (aldehyde dehydrogenase 1 family member A1)
- C12orf57 (chromosome 12 open reading frame 57)
- DYNC2I1 (dynein 2 intermediate chain 1)
- LYPLA2 (lysophospholipase 2)
- CASP10 (caspase 10)
- GINS2 (GINS complex subunit 2)
- HERPUD1 (homocysteine inducible ER protein with ubiquitin like domain 1)
- STMN2 (stathmin 2)
- PLCB4 (phospholipase C beta 4)
- MYCBP (MYC binding protein)
- COXFA4 (cytochrome c oxidase associated subunit FA4)
- PLEKHG6 (pleckstrin homology and RhoGEF domain containing G6)
- TRO (trophinin)
- TCEA2 (transcription elongation factor A2)
- TECPR1 (tectonin beta-propeller repeat containing 1)
- KCTD2 (potassium channel tetramerization domain containing 2)
- TYMP (thymidine phosphorylase)
- S100A2 (S100 calcium binding protein A2)
- ECI1 (enoyl-CoA delta isomerase 1)
- TNFAIP1 (TNF alpha induced protein 1)
- ZNF100 (zinc finger protein 100)
- PEX19 (peroxisomal biogenesis factor 19)
- DDT (D-dopachrome tautomerase)
- CIAO2B (cytosolic iron-sulfur assembly component 2B)
- PLPP6 (phospholipid phosphatase 6)
- RNASEH2C (ribonuclease H2 subunit C)
- COPS4 (COP9 signalosome subunit 4)
- NDUFB8 (NADH:ubiquinone oxidoreductase subunit B8)
- MICOS10 (mitochondrial contact site and cristae organizing system subunit 10)

Link: https://pubchem.ncbi.nlm.nih.gov/compound/5284627
